CRCGN015_HEPG2_48H:J13
Homo sapiens, Harmonizome dataset Carcinogenome Chemical Perturbation Carcinogenicity Signatures

n-nitrosodiethylamine 100.3 um perturbation at 48 h in HEPG2 (Carcinogenome)

Set type: small molecule perturbation
Association: gene-small molecule perturbation associations by differential expression of gene following small molecule perturbation
Measurement: gene expression by L1000 assay

Increased expression (3):
- PPARG (peroxisome proliferator activated receptor gamma)
- CBR3 (carbonyl reductase 3)
- ATP11B (ATPase phospholipid transporting 11B (putative))

Decreased expression (6):
YTHDF1, IARS2, ALDH1A1, APOA2, TOPBP1, TBC1D31
